CPC004 VCAP 24H-BRD-K36055864 (cycloheximide)-10.0
Homo sapiens, Enrichr library LINCS L1000 Chem Pert

Set type: genes differentially expressed after treatment with a drug or compound
Resource: https://clue.io/

Up-regulated or higher (89):
AASS, ACO2, ADAMTS7, ADCK2, ADCY9, ADCYAP1, ADGRL4, AGRN, AKT1, AKT3, ALDH3A1, ALDH6A1, AMPD1, ANP32A, APOE, ARHGAP35, ARHGEF17, ASCC3, ASIC2, ATF7IP, ATG9A, ATP2B1, ATP5MJ, AVEN, B9D2,
BLK, CACNA1I, CALM1, CALU, CAPN10, CCDC144A, CCDC59, CDKN2D, CEP68, CFH, CFLAR, CHD8, CHKB, CHRNA4, CLDN5, COLQ, COX7A2, COX7B, CRHR1, CROCCP3, DAG1, DPM2, DUT, EDEM3, EFCAB11,
EIF1AX, EN2, ENDOD1, EPAS1, ESS2, F7, GGCX, HFE, IKBKB, INHBE, INVS, IQGAP1, ITCH, JPT2, KCNJ12, KCNN4, KDM4C, KIF5C, KLF15, KYAT3, MARCKS, MIA2, MUC1, PDE4DIP, PIGB,
PKP3, PLCB3, PLS1, PPFIBP2, PRCP, PROS1, RBPMS, RNF34, SNHG32, TMEM97, UBAP2L, WASHC3, WDTC1, XBP1

Down-regulated or lower (113):
- C7 (complement C7)
- LAGE3 (L antigen family member 3)
- DICER1 (dicer 1, ribonuclease III)
- PPP1R13B (protein phosphatase 1 regulatory subunit 13B)
- CBFA2T2 (CBFA2/RUNX1 partner transcriptional co-repressor 2)
- TGFBR2 (transforming growth factor beta receptor 2)
- ITGB4 (integrin subunit beta 4)
- LYRM1 (LYR motif containing 1)
- FN1 (fibronectin 1)
- CCP110 (centriolar coiled-coil protein 110)
- RPL39L (ribosomal protein L39 like)
- CRYBB1 (crystallin beta B1)
- NOTCH1 (notch receptor 1)
- CLTCL1 (clathrin heavy chain like 1)
- CDC25A (cell division cycle 25A)
- PTGER4 (prostaglandin E receptor 4)
- CYP1A1 (cytochrome P450 family 1 subfamily A member 1)
- HINT1 (histidine triad nucleotide binding protein 1)
- LDAH (lipid droplet associated hydrolase)
- ARID5A (AT-rich interaction domain 5A)
- ADGRE3 (adhesion G protein-coupled receptor E3)
- CHKA (choline kinase alpha)
- TRMO (tRNA methyltransferase O)
- GFI1B (growth factor independent 1B transcriptional repressor)
- CA12 (carbonic anhydrase 12)
- COPB2 (coat protein complex I subunit beta 2)
- FCAR (Fc alpha receptor)
- ANKRD36BP2 (ankyrin repeat domain 36B pseudogene 2)
- NAXD (NAD(P)HX dehydratase)
- CIZ1 (CDKN1A interacting zinc finger protein 1)
- ATP8B4 (ATPase phospholipid transporting 8B4 (putative))
- ZNF586 (zinc finger protein 586)
- DLGAP1 (DLG associated protein 1)
- GABRG2 (gamma-aminobutyric acid type A receptor subunit gamma2)
- CHRDL1 (chordin like 1)
- EIF3H (eukaryotic translation initiation factor 3 subunit H)
- PTPRK (protein tyrosine phosphatase receptor type K)
- AKAP9 (A-kinase anchoring protein 9)
- CHMP6 (charged multivesicular body protein 6)
- INAVA (innate immunity activator)
- GUCY1A2 (guanylate cyclase 1 soluble subunit alpha 2)
- PPP1R15A (protein phosphatase 1 regulatory subunit 15A)
- BCL6 (BCL6 transcription repressor)
- ITGA2 (integrin subunit alpha 2)
- SMNDC1 (survival motor neuron domain containing 1)
- CDK1 (cyclin dependent kinase 1)
- FOLH1 (folate hydrolase 1)
- CRK (CRK proto-oncogene, adaptor protein)
- BSPRY (B-box and SPRY domain containing)
- DNAJC9 (DnaJ heat shock protein family (Hsp40) member C9)
- AGGF1 (angiogenic factor with G-patch and FHA domains 1)
- DPY19L2P2 (DPY19L2 pseudogene 2)
- STK25 (serine/threonine kinase 25)
- AMH (anti-Mullerian hormone)
- CLTA (clathrin light chain A)
- MAPK13 (mitogen-activated protein kinase 13)
- BATF (basic leucine zipper ATF-like transcription factor)
- FXYD5 (FXYD domain containing ion transport regulator 5)
- ARHGAP28 (Rho GTPase activating protein 28)
- UBE3B (ubiquitin protein ligase E3B)
- EFCAB14 (EF-hand calcium binding domain 14)
- ATP6V1D (ATPase H+ transporting V1 subunit D)
- ANKHD1 (ankyrin repeat and KH domain containing 1)
- TENT4A (terminal nucleotidyltransferase 4A)
- FLJ11292
- NT5DC2 (5'-nucleotidase domain containing 2)
- HGF (hepatocyte growth factor)
- CLTC (clathrin heavy chain)
- GNB3 (G protein subunit beta 3)
- TMEM259 (transmembrane protein 259)
- EDA (ectodysplasin A)
- TMEM258 (transmembrane protein 258)
- PIK3R3 (phosphoinositide-3-kinase regulatory subunit 3)
- CIAO3 (cytosolic iron-sulfur assembly component 3)
- FZD1 (frizzled class receptor 1)
- HFE (homeostatic iron regulator)
- GIT2 (GIT ArfGAP 2)
- CHRNA4 (cholinergic receptor nicotinic alpha 4 subunit)
- CLK4 (CDC like kinase 4)
- ABHD2 (abhydrolase domain containing 2, acylglycerol lipase)
- NOLC1 (nucleolar and coiled-body phosphoprotein 1)
- BOP1 (BOP1 ribosomal biogenesis factor)
- ADAM5 (ADAM metallopeptidase domain 5 (pseudogene))
- KIF18B (kinesin family member 18B)
- DCAKD (dephospho-CoA kinase domain containing)
- IL1B (interleukin 1 beta)
- CALR (calreticulin)
- CNOT4 (CCR4-NOT transcription complex subunit 4)
- RBM15B (RNA binding motif protein 15B)
- ADRB2 (adrenoceptor beta 2)
- PIP4K2B (phosphatidylinositol-5-phosphate 4-kinase type 2 beta)
- FLAD1 (flavin adenine dinucleotide synthetase 1)
- ATP5F1C (ATP synthase F1 subunit gamma)
- CFAP45 (cilia and flagella associated protein 45)
- AMBRA1 (autophagy and beclin 1 regulator 1)
- SNCA (synuclein alpha)
- DVL1 (dishevelled segment polarity protein 1)
- CASP3 (caspase 3)
- KIFBP (kinesin family binding protein)
- RFC2 (replication factor C subunit 2)
- EP400 (E1A binding protein p400)
- GPX7 (glutathione peroxidase 7)
- BZW1 (basic leucine zipper and W2 domains 1)
- LHX1 (LIM homeobox 1)
- ARL1 (ARF like GTPase 1)
- ZC2HC1C (zinc finger C2HC-type containing 1C)
- CENPC (centromere protein C)
- RRP8 (ribosomal RNA processing 8)
- CRISP3 (cysteine rich secretory protein 3)
- DSG2 (desmoglein 2)
- MACF1 (microtubule actin crosslinking factor 1)
- CDK2 (cyclin dependent kinase 2)
- EML3 (EMAP like 3)
